Gene list: ARF1
Species: Homo sapiens
Database: Harmonizome dataset LINCS L1000 CMAP CRISPR Knockout Consensus Signatures
Description: ADP-ribosylation factor 1. ADP-ribosylation factor 1 (ARF1) is a member of the human ARF gene family. The family members encode small guanine nucleotide-binding proteins that stimulate the ADP-ribosyltransferase activity of cholera toxin and play a role in vesicular trafficking as activators of phospholipase D. The gene products, including 6 ARF proteins and 11 ARF-like proteins, constitute a family of the RAS superfamily. The ARF proteins are categorized as class I (ARF1, ARF2 and ARF3), class II (ARF4 and ARF5) and class III (ARF6), and members of each class share a common gene organization. The ARF1 protein is localized to the Golgi apparatus and has a central role in intra-Golgi transport. Multiple alternatively spliced transcript variants encoding the same protein have been found for this gene. [provided by RefSeq, Jul 2008] (NCBI Entrez Gene Database, 375)
Link: https://ncbi.nlm.nih.gov/gene/375
Set type: gene perturbation
Association: gene-gene associations by differential expression of gene A following perturbation of gene B
Measurement: gene expression by L1000 assay

Increased expression (249):
KRT14, FABP4, THBS2, RPS4Y1, UFM1, SKIC8, CRYAB, CXCL14, TUBB2A, LCP1, EIF1AY, COL15A1, PPIC, HOPX, TM4SF1, DLK1, FABP7, MARCKS, TFPI, COL3A1, SPRR1A, AKR1C2, DEFB1, CD36, KDELR3,
KRT17, POSTN, HTRA1, S100A7, CHAC1, CA2, SEC24A, KDM5D, CITED2, ABHD6, ANXA1, SC5D, GRB7, KDELR2, SPRR1B, SPINK1, MSMO1, TMEM45A, TMT1A, SGK1, S100A2, SRPX, GLS, F3, BICC1,
GPRC5B, ISG15, SFRP1, ACKR1, DPYSL3, PGRMC2, DAXX, TNFRSF10B, SCRG1, CILP, GYPC, TOB1, KRT5, SGCE, GPM6B, CHI3L1, ARMCX3, SRPRB, PDLIM4, KRT10, CEL, KRT6B, SPARC, DSP, A2M,
GSTT1, PKP1, SPINK2, ACTA1, BET1, GOLT1B, RNF5, SMPDL3A, SKAP2, MXI1, KRT16, DNAJA3, CTSG, LYZ, LPIN1, RBKS, MPC1, GABRP, COL14A1, YIPF5, TXNDC9, DMD, SELENOP, HMGCS1, PCOLCE,
BBOX1, LXN, LY96, INHBB, PDZK1IP1, CLINT1, MRS2, SAR1B, S100A9, OAT, DOK5, EGR2, TNFAIP6, ACTG2, CALML3, CALU, JPT1, IL1RN, WWTR1, MGLL, ETFB, PTPRZ1, THBS4, CCL22, MX2,
SEC24D, SPTSSA, COL1A2, ICAM3, RTL8C, GAS1, HSPA1A, TFRC, TPD52L1, TMED7, AK4, SEC23A, DRC9, LEPROT, CREB3L1, ABCA8, DUSP6, IFNGR1, PRDX4, SSR4, NRBF2, ATP5MC3, SLC6A14, TNC, SPRR2B,
LYPLA1, CREB3L2, IGF1, BSG, CYB5R2, COL6A1, CD248, FABP5, SPART, MXRA8, TRIM22, NES, ADGRG2, SEC31A, KLK5, CSNK2B, NUPR1, POLR2I, SKP1, SRD5A1, FEZ1, CCL13, MCAM, OXTR, KIT,
EGR3, MYL1, TMEM165, DHDDS, IDI1, TNNC2, SERPINF1, PROM1, DNAJB9, TRIM29, DCN, XPNPEP1, SERPINB3, ARF4, PXDC1, DDR2, COPB2, ACSL3, KLK11, PEG3, LIF, AQP3, LRRC17, CFB, VEGFA,
FGB, AKR1C1, ITM2B, CHRDL1, COL5A1, SLPI, LARS1, RABGGTB, CUTA, IL17RB, FSCN1, HERPUD1, CD58, VCAN, DHRS9, TTN, ECH1, RAB1A, ALG5, RIOK3, HSD17B2, LMAN1, CRLF1, CD59, ARL1,
PLVAP, SNX3, KRT1, GOT1, RAMP1, LAMA2, MYL11, RGL1, COL5A2, MDH1, HDDC2, PLIN1, SERINC1, CD52, DSG3, LAMA4, SERPINE2, IL1RAP, VNN1, MBNL2, TSLIG3A, TGDS, SLC4A1, SLC2A10

Decreased expression (250):
XIC, LGR5, GAPDH, LEF1, CD9, AGR2, EPCAM, GRIA2, FIS1, PIEZO1, PHIP, PTCH1, PBX1, MSX1, DACH1, PHC1, ARID1A, CCDC92, COL4A5, SOX13, TRRAP, OLFM4, SYT1, SOX17, RTN1,
PLCB4, DKFZP586I1420, HPSE, SPEN, ESR1, INSM1, GPRC5A, AXL, WDR6, MYB, PPBP, MAGEB2, SALL1, TBL1X, CXCL3, NEFH, MAST4, FOXM1, SERPINA1, BMP4, ITM2C, FBXL14, ALDH3A1, PLCB3, AKR1B1,
ASRGL1, PIR, COCH, AOC1, RAB31, HOXB6, STX3, SLC7A11, COL4A6, HMG20B, PAK1, DYNC1H1, MKI67, ENO2, SMYD3, CXCL13, NCAPD2, F13A1, SCD5, SLCO1B3, NCOA6, SERPING1, COPS7A, LIG1, GATA2,
HNRNPM, SLC7A7, GPM6A, AGAP1, SLC39A8, TMEM164, TRAPPC3, NOP2, DESI1, PLIN2, HTATIP2, TYMS, NELL2, CLU, STON1, RALGDS, EMP3, CXCL5, CD320, REPIN1, CACNA2D2, SAFB2, HPCAL1, PHF1, KDM6A,
NRGN, ARHGEF3, SCGB2A1, ENC1, CUX1, VAMP1, BARD1, SSRP1, SORD, PLXNA2, HMOX1, PLEKHO1, MS4A3, OLFM1, GAD1, FGF9, UBR4, NUMA1, NOP53, CDC25A, BEX1, SYBU, GAB2, ITGA8, MPPED2,
BMP7, SLC3A1, H1-10, KIF1A, SFTPD, FOXF2, SNRNP70, HNRNPA2B1, THAP12, RNF43, COL4A3, PCSK1, RSF1, PRC1, GMPR, HMGN5, CTSZ, PPP1R9A, REPS2, CTBP2, ANP32A, CHGB, MLPH, NEO1, ABHD4,
TAOK3, CNTNAP2, NDNF, HHEX, SMC1A, ACTN1, KMT2A, TMSB15A, MYT1L, CENPF, CYP4F11, SLC37A4, ZNF227, RHOB, ASAP2, FAR2, VANGL1, SERPINB9, TAF15, SORBS2, TIGAR, KCNK3, MRGBP, SNRPD2, FAM107A,
GSTO1, CHD4, COG2, VPS13A, MAP7, ETS2, ANXA3, VAV3, EMX2, CPT1A, WASF1, CDCP1, ITGB3, KLK2, FNBP1L, UCHL1, KLK3, H2AX, AFF1, NQO1, TACC1, LMNB2, RBM34, MYO5C, SLC5A6,
NPR3, SAC3D1, TBXA2R, ABCB6, DHTKD1, GALNT2, LRP4, CSK, FRS2, PPM1H, SRRT, CHD7, TFF3, KIAA0040, ADGRE2, ADAM23, CXCL9, CUX2, NEK2, NOTCH2NLA, KRT7, SRC, TIMELESS, MCM7, HP,
CHST15, CORO1C, LRP5, AGTPBP1, ARG2, SMARCA4, RIMS3, HS3ST3A1, PRKAR2B, TP53I3, FBN2, ST18, PILRB, FAM111A, SF3B2, FZD3, CDS2, RUSC1, MTF2, CLGN, KRT8, CENPE, ARHGDIB, EMP2, RNFT2
